# Glutamatergic Synapse Gene Module From Human Brain PMID20616000

Organism: Homo sapiens
Source: Enrichr library HDSigDB Human 2021
Set type: gene signatures collected for Huntington's disease research
Resource: https://www.hdinhd.org/

Genes (97):
F12, MAPK3, GPR162, MAST3, DIAPH2, KCNN2, FKBP1B, SLC17A7, HPCAL1, SEPTIN7, PLPPR2, PTDSS1, WDR5B, GNG4, NNAT, P2RX5, STUM, PKP2, CORO1A, ISG15, KCTD13, CPNE6, AFF2, DDN, KCNG1,
RASAL1, IDS, ENC1, RAPGEFL1, FEZF2, KIT, GRM7, CAMKV, FAM131A, CLSTN2, NELL2, CPNE7, ASS1, MBOAT7, RAP2B, LAMP5, SYN2, WASHC4, BCL11B, CHST8, CACNA1E, EFNB3, PGBD5, LRPAP1, BAIAP3,
ICAM5, HPCAL4, GRIA1, KCNMB2, SLC24A3, PTK2B, EPB41, SCN3B, MYO16, TBC1D15, LY6H, BAIAP2, TMSB10, ADGRL1, HPCA, SPAG9, WNT10B, C2CD2L, NPTXR, SYTL2, IL12RB2, NT5DC3, CHST1, SMPD3, DNAL4,
DUSP4, DUSP26, HTR7, SUSD4, HRK, RGS14, NECAB2, TMEM158, ARHGEF18, SEZ6L, KCNJ6, SIPA1L1, FAM117A, PIM2, LIN7B, NEUROD6, PRKCG, MITF, PDE2A, PJA1, WSCD2, NR3C1

Study: PMID:20616000
